# SKA2

Organism: Homo sapiens
Source: Harmonizome dataset CM4AI KOLF21J CRISPRi Gene Perturbation Atlas
Set type: gene perturbation
Association: gene-gene perturbation associations by differential expression of gene A following perturbation of gene B
Measurement: gene expression by RNA-seq

spindle and kinetochore associated complex subunit 2.  (NCBI Entrez Gene Database, 348235)

Increased expression (288):
COLEC11 FCGBP NME8 CCL5 ARHGAP30 SLC16A6 SULT1A3 LILRB3 ADH1A NPY5R FCRL5 FBXO6 SLC25A45 OR10A4 ZBTB47 ADCK5 LRRTM2 CYP2A13 HAVCR2 SLC16A13 PPARGC1A ADRB2 PKP3 TTC39A UNC13C
TRPC3 FBXO4 TGFB3 SLC39A4 DNAH3 RNF39 FAM9B UPP2 GPA33 TRIB3 HRC NABP1 KAT2B CD226 SELENBP1 GSTT2 THSD1 TMC4 UBE2N HSBP1L1 HERPUD2 CACNG1 GNAT2 SLC3A1 TJP3
TMEM140 SLC2A7 RUMY4 OXT C5orf47 SOX7 QTGAL H2BC12 ABITRAM ELFN2 MCHR2 OPRM1 CCER2 COL24A1 MYH3 MYH2 TRPC5 HEYL TENT5C NSG2 TAMALIN APP-DT TNS1-AS1 ZNG1C NPIPB2
IQCN ZNF723 CHCT1 DUSP29 VXN TEKTIP1 AJM1 DNAAF1 SPRR2F FIMP1 CYP3A7 ARHGAP9 CYP2F1 PRB2 RBBP9 IL12RB2 DPF1 SMPDL3A IPO13 COL7A1 UPK3B NPNT ZNF570 C1QTNF2 CYP2C8
RASD2 CD70 STAC3 TUBA4B CNGA4 MYO18B HAL CP TMEM179 FAM186B ZNF287 ZNF391 PLET1 ZNF703 NFATC1 NFKB2 DACT3 TTBK1 CCDC88B TGFB1I1 FBXO40 TEX11 CMTM2 SAMD5 MAPT
LIG4 HERC3 SPEF2 CPEB1 GADD45B TTLL10 P2RY11 RRH TMEM204 CDH15 HSD17B8 NDNF CAGE1 JSRP1 PCP4 PCDHGA1 PCDHGA8 C19orf44 NOX3 DPRX TSLP CCDC183 RSPH10B2 GSTT2B HDAC10
ABCB5 MAPK15 CERCAM MAP10 ARHGAP40 GALNT15 SERPINB4 TRAF3IP3 HPD RBKS RAPGEF3 NTNG2 RPS6KL1 ROS1 C4orf36 IGSF10 ACAN NR1D1 RAB27B CYP2B6 VSTM5 FGR RASL12 SLITRK3 ASXL3
CBFA2T3 IGSF6 ZC3H12A NPAS4 ANKRD53 C2CD2L GPBAR1 RILPL2 ATP6V1C2 ATG10 XPO4 DNAJB9 PLPP6 ICE2 LRRC45 CAPN13 ARMC9 TBX19 SEC16A SUPT20H TMEM14C THOC3 EARS2 ZNF827 KLF8
DNAAF2 API5 UQCC2 RPS27L IRS1 HEATR6 NDUFA1 EPOR STAM2 PARD3B SDE2 UQCC6 RANGRF HOMER3 ONECUT1 MNS1 PHEX ARL4A C17orf67 CPNE9 LDLRAP1 BICRA RASSF7 UBA2 RUBCN
XPOT CLASP2 BOD1L1 PARP2 DTWD1 PRMT3 CDC25C ANKRD12 HEXA FHL2 IFT81 RPL37 RALGAPA2 HMGCR CIBAR1 STX3 SIAH1 GRIA3 DOCK7 RAPGEF1 RDH14 CLCN7 SLC38A7 EPPK1 USP40
TUBA1A CRMP1 LNPEP TANGO2 H3C14 PIGH THBS3 FAM24B GPHA2 MBD2 WDR18 GALNT11 RCHY1 CLBA1 DDR2 RFX8 LIME1 ZNF804A DNAH10 UQCRC1 ZNF410 STOML1 CACNA1E ANKFN1 ERGIC3
NUSAP1 PCIF1 BAMBI SLC29A1 DHRS7 SNRPD1 STX5 TBC1D2 MRPL15 NDC1 RBM14 PSPC1 EP400

Decreased expression (170):
CRTC3, PLCG2, TMEM38B, CFAP69, DPM2, RELB, ZNF407, ZNF460, ZBTB21, GABRP, ZFHX4, RARG, SPMIP5, LETMD1, FRMD8, AMPD3, TMEM254, FDX2, TXNDC11, CXXC1, APEX2, TNIP2, POLR3E, MAP1S, EZH1,
CDS2, PAFAH1B1, RNF24, UNC93B1, POLN, TMEM167B, SMYD2, TRAPPC14, FAM184B, MMP25, DTX3L, SCRIB, G2E3, PIK3R3, PBX4, STK40, ERG, FPGT, LMF1, SMIM10L2A, PLSCR4, BSN, MFSD6, ABHD14A, GDPD2,
POLR3GL, CCNE2, TTLL6, TRIM45, KBTBD3, HYPK, RASSF9, CLCN2, KLHL14, DNAAF11, UPK2, ZBTB9, TRMT61A, ZNF200, ZMAT1, GZF1, H4C16, ZFP28, SMARCD3, MICALL1, AHRR, THEMIS2, PRX, ESRRB, GAS6,
CYP11A1, ANKRD45, FAHD2A, SUOX, PILRA, PRDM4, F12, ADM2, PAFAH2, RHBDF1, TNRC18, BCAN, TYK2, LOC730098, TMEM53, THBS4, TADA2B, SLFNL1, ANKAR, PLCZ1, CADM3, ALG12, DNAH9, CHRNA9, MPPED1,
ADAMTS13, CYBC1, VPS37D, PCDH10, ACADS, RBM15B, USP6, FILIP1, DDX19A, ARL6, PAF1, CHKB, FEZ2, USP3, KCNH7, PCNX4, XRCC1, MAP4K4, MED20, CLPTM1L, CD58, SCAI, DCPH1, PTPMT1, RBPJ,
DAZAP1, UBE2H, STRBP, AGPAT1, EIF4H, H4C3, DTX2, CCZ1, RPAP1, SLC39A9, PITPNM1, ATP7B, ASPHD2, PLLP, GMCL1, APOC1, SLC43A3, LOC728743, EIF5AL1, CREBRF, RIT2, ZNF484, ZNF684, SRGAP2C, IDH3G,
SPRYD7, NUDT6, THAP2, ATXN7L1, CCNT2, WFS1, COL13A1, AMOTL2, XYLT2, SLC22A17, ENTPD6, PPHLN1, DOCK4, HSF1, ZNF423, CLIP1, MGMT, CCSER1, TTBK2, GRM8
